Experiment: ONECUT1 KO MOUSE GSE57917 CREEDSID GENE 1440 DOWN
Species: Mus musculus (genes given as human orthologs)
Database: ChEA3 benchmark signatures
Content: genes that go down after a single transcription factor is knocked out, knocked down or overexpressed (GEO study)

Genes (282):
RPL32, PGK1, SMARCA4, HSP90B1, EFNB2, SNRPE, CCDC142, MSH6, AJUBA, TUBB2B, NDFIP1, CHSY1, CRYAA, IK, ARL6IP6, SNHG8, H2BC27P, EIF1B, CACYBP, HADH, PCBP4, MARCHF8, RPS3, RAB5A, DHX15,
CSRP2, DPYSL2, EID1, RPL27A, NCOA6, RNF145, RAN, NELFA, RPS12, CACNG4, SRSF7, HNRNPUL1, RPS7, ECD, EEF1E1, UQCRC2, RAD17, H2AX, MEX3B, H2AZ1, RAD21, SELENOF, WDR11, ATP5PD, GTF2A2,
MAT2A, RAB5C, VBP1, IARS1, KLF7, ECT2, ZBTB44, RHOQ, MAGED1, RPL22, RORB, IGF2BP2, LAMP1, NHLH2, HSPA8, IMMP1L, HNRNPH2, ROMO1, CSTF2T, CIC, IRX5, FAM174A, NDUFB10, CYC1, CRYBB1,
BEX1, IL2, ISG20L2, RPL13A, ZBTB33, GPX4, ACADM, PPIA, RPS20, TRIM32, CRABP1, CRYBA1, MARCKSL1, CHCHD2, FBXO5, CRYBB3, UBA2, CDHR1, DAPL1, DLX2, JPT1, BTG1, NFYC, RPL22L1, MARCKS,
CYB5A, FRMD4A, NDUFV3, SOX11, SRSF1, SBK1, MDH2, SGTA, BRD2, TMEM123, ABRACL, NEDD8, HMGB1, RPS25, RPL12, PAICS, MCM4, TSPAN13, RPS10, SEC23A, CHD7, PQBP1, YWHAE, CNBP, CYCS,
RPL36A, HDAC1, BACH2, PBRM1, KIFAP3, ONECUT2, NDUFC2, SH3BGRL, COMMD1, ZBTB18, IFT43, CTPS1, PRKACA, LSM5, ATP5PB, ARHGDIA, FBXL5, PRIM1, FBXL16, IDI1, SLIRP, NUTF2, EZH2, TPM4, PPP1CB,
ZRANB2, DDX6, ZFC3H1, CDH11, SEPTIN7, SNRPA1, SNRPF, SNRPD1, CIAO2A, KDELR1, POLR2K, ARL8A, PNN, UBE2D1, RBP1, RBM7, FNBP1L, PAM16, RCOR2, PTTG1, EEF1A1, TFDP1, ACTR3, CENPC, RPL4,
PDCD10, EPHA5, PRELID1, TUBB2A, MLLT11, SLC38A2, PGAM1, UBQLN2, HINT1, CYP26A1, SPTSSA, TSTD2, HSP90AA1, ID2, CRABP2, EIF3K, RPLP0, RBMXL1, SEM1, HNRNPK, NDN, ATP5MK, RPL26, RPS27A, JPT2,
F2R, YBX3, PSMB7, CRYGB, IRX3, DHCR7, COX6C, CDK1, YAF2, BTF3, GAP43, NR2F1, ODC1, LHX2, METTL9, RDX, SKP1, MFF, LAMTOR5, RPS11, ATP5PO, RPL38, ARHGAP21, CRYGA, LAPTM4B,
WDR3, ELAVL4, PSMB4, CRYGD, YWHAG, WASF1, IMPDH2, TRIM2, SNHG6, CXCR4, WSB1, GADD45A, ARID1B, ISL1, TUBB4A, TUBA1B, ISCU, DNAJC17, RPS27L, EP300, SECISBP2L, TMSB10, UBE2E1, PIP4P2, LMO2,
CASP8AP2, TOMM20, FSCN1, BCCIP, CNOT6, INA, RPL34, GTF2E2, SLC39A10, FABP5, TUBB3, CKS2, TMSB4X, CORO2B, CETN2, ILF2, BHLHE22, RAB6A, FKBP3, RBM45, UQCRH, DEK, CDC20, NUCKS1, FBXO11,
GPM6A, S100A10, BPNT2, IDH1, PSMA5, PARP2, BCAR1
